Organism: Homo sapiens
Source: Harmonizome dataset CMAP Signatures of Differentially Expressed Genes for Small Molecules
Set type: small molecule perturbation
Association: gene-small molecule associations by differential expression of gene following small molecule perturbation
Measurement: gene expression by microarray

Increased expression (100):
ABCB6 ACACB ALDOB ANKZF1 AP1S1 APLP1 ATXN2 BLVRA BSPRY CACFD1 CCP110 CCRL2 CDK5RAP2 CEP63 COL18A1 COQ3 CPT2 CRTC1 CSPP1 CYP2E1 DDX31 DENND3 DGCR8 DNASE2 DSCAM
DTNA ETS2 FKSG49 FNBP1 G6PC2 GRM4 GSTCD GTF3C1 HNRNPH3 IGF1R IGKV1D-13 KLHL3 LITAF LPCAT4 LRRC14 LRRC41 LTBP3 LY6E MAPK11 MEAK7 MED27 MRPL33 MTF1 MZF1 NKIRAS2
NSUN5P1 NUDT1 NUDT2 PBXIP1 PCGF2 PCSK7 PECR PICK1 PIDD1 PLEKHO2 PLSCR3 PNPLA4 POLD4 PPP4C PRR34 PTGES PYGB QTRT1 RANBP3 RNF41 SAFB2 SBNO2 SCAMP5 SCYL3 SEC14L1
SGSM3 SH2D3A SHMT1 SIDT2 SLC25A14 SPON1 SREBF2 TCIRG1 THADA TMEM161A TMPRSS15 TMT1A TNFRSF25 TRIOBP TWNK TYK2 USB1 USP2 USP5 WHR1 WIZ WRAP53 ZMAT5 ZNF408 ZNF821

Decreased expression (99):
WDR47, KLF10, FOXA1, ARHGAP5, MUTYH, DDX46, C1D, ACTL6A, RPRD2, NAA50, PPP1CB, OAT, SIPA1L3, PLK2, NUCB2, ADSS2, LASP1, AHR, TGS1, CHORDC1, LTN1, SHCBP1, RPL23AP7, NIPSNAP2, DSN1,
FBXO5, TMEM267, AGL, UGDH, RRP1, SLC25A32, CYP27A1, CXCL6, THAP11, PARG, FPGT, SLC38A6, JADE3, RPAP3, CHPF, PRSS23, MYL12B, RBBP5, CDC73, GNAI1, MORC3, SDHAF3, SLC25A24, HAS2, FBXL14,
NEMF, TMED7, ANKRD27, USP6, KIF20B, MED4, PLAC1, SIRT1, ACAP2, SACM1L, DNAJC12, SPAG1, ABHD3, UBE2W, TMEM242, ZNF189, PRELID3B, CISH, CPOX, DPYSL2, TMEM123, ZNF629, PLEKHF2, MAD2L1, MEX3C,
FCHSD2, MRFAP1L1, AIRIM, ANXA2P3, CMPK1, ENTR1, MICU2, TVP23B, CNTNAP1, DIP2A, CD2AP, SERINC5, LACTB2, LMNB1, FUBP3, KIN, BCL10, UXS1, PKD2, SELP, WASF1, CDK8, YTHDF3, KCTD3

Gene set: cotinine-1929
